# GSE95771 0 V 2 RUXOLITINIB MOUSE

Organism: Mus musculus
Source: Enrichr library RummaGEO DrugPerturbations 2025
Set type: genes differentially expressed after treatment with a drug or compound
Resource: https://rummageo.com/

Up-regulated or higher (154):
Abcd2, Ackr1, Acp5, Add2, Adgre1, Alas1, Alox5, Ammecr1, Anxa3, Atf3, Atp13a3, Atp6v0c, Baz1a, Bdh1, Bhlhe40, Bmx, Btg2, Ca1, Ca12, Calr, Ccl2, Ccr1, Ccr2, Ccrl2, Cd14,
Cdkn1a, Chit1, Chsy1, Ckap4, Cldn15, Clec12a, Clec5a, Cma1, Cpa3, Csf1r, Csf2rb, Csrp3, Cst7, Ctsg, Cyp11a1, Dhx40, Dmkn, Dram1, Dstn, Dynlt5, Egr2, Elane, F10, F13a1, Fcer1a,
Fcrl5, Fos, Fosb, Gatm, Gla, Gpx3, Gzmb, H1f1, Hcar2, Hdac1, Hebp1, Hdc, Hfe, Hk3, Hopx, Hp, Hsd11b1, Hsd17b1, Hspa5, Hvcn1, Hyou1, Ier3, Ifi30, Ifngr1, Igsf6,
Il1rl1, Iqcn, Klf2, Klf6, Larp1, Lcn2, Lgals1, Ltf, Ly86, Mcemp1, Mchr1, Mmp8, Mogat2, Mpo, Ms4a4a, Msantd3, Msrb1, Mtnr1b, Mtus1, Nkg7, Nr4a1, Nucb2, Osm, Papss2, Pde10a,
Per1, Pglyrp1, Pigq, Pik3r6, Pilra, Pip5k1b, Plac8, Pmaip1, Podxl, Pram1, Prom1, Prss57, Cap1, Prtn3, Ptgr1, Ptgs2, Rab44, Rasd1, Rgs1, Rgs2, Rhag, Zfp36, Rpl10, S100a8, S100a9,
Scnn1a, Selenos, Selp, Sgms2, Shmt2, Slc22a4, Slc26a1, Slc35b1, Slc44a4, Slc45a3, Slc6a13, Slco4c1, Slpi, Smap1, Srgn, Stom, Tifab, Tigar, Tjp1, Tmed3, Tmem119, Tmem38b, Tmem50b, Tnf, Tnfaip3,
Tspo, Tspo2, Tyrobp, Zfp691

Down-regulated or lower (186):
Abcb5, Acan, Ccr9, Amer3, Ankrd6, Apob, Arhgap5, Arhgef17, Arhgef5, Bcam, Bmp5, C8b, Camsap3, Cavin3, Ccdc149, Ccng2, Ccser1, Cd276, Cd4, Cdcp1, Cers1, Chad, Chn1, Chrnb1, Cimap1a,
Clic5, Cobll1, Crybb2, Ddx4, Dgat2l6, Dipk1b, Dnm1, Dpy19l2, Dsg4, Dusp29, Dync1i1, Efcc1, Efna1, Hlf, Epb41l5, Eps8l1, Espn, Evc, Fam120c, Fam162b, Fam240b, Fezf2, Fgf22, Flrt2, Flrt3,
Frmpd4, Galnt12, Galntl5, Gas6, Gdf1, Gfra1, Gfra3, Grm7, Hapln2, Hes3, Heyl, Hhla1, Hid1, Hivep3, Igf2r, Il17re, Il7r, Inha, Itsn1, Jchain, Kansl1l, Kazald1, Kcna3, Kcnh1, Kif3c,
Klhdc7b, Klhdc8a, Klhl42, Krt1, Krt34, Krt84, Larp6, Lax1, Lcn10, Lmo7, Lrrn4, Lrp3, Lrrc30, Lrrn1, Lyplal1, Fez1, Magi2, Mapk12, Mdfic, Mei1, Mn1, Mnmip1, Mroh7, Mturn, Nalf2,
Ndn, Ndp, Ngfr, Niban3, Npdc1, Nrk, Nrtn, Obsl1, Ocel1, Odf1, Pabpc4l, Palld, Panx2, Pard3b, Patj, Pcdhac2, Pcdhb1, Pdc, Pdhx, Pgr, Pkp2, Pld2, Plekha6, Plekha8, Plpp3,
Pnma8b, Postn, Ppp2r2b, Prex2, Prkaa2, Ptn, Pygm, Rab6b, Rgl1, Rhod, Rin2, Rnf144a, Rorc, Rras, Rras2, Samd10, Sbspon, Scml4, Scn11a, Sdc1, Sdc4, Sema3d, Sema4b, Sh2d3c, Shisa9,
Slc17a7, Slc5a7, Smarca2, Sox18, Speg, Stk33, Stpg3, Syt3, Syt9, Tasor, Tbc1d9, Tgm6, Tinag, Tinagl1, Tmem174, Tmem44, Tnfrsf17, Tnfsf11, Tns2, Triqk, Tro, Ucp1, Vegfc, Vps37d, Yes1,
Ypel1, Zbtb1, Zcchc3, Zfc3h1, Zfp467, Zfp664, Zfp827, Zkscan7, Zmat1, ZNF23, ZNF804B

Study: GSE95771
